BAS-09104376
Homo sapiens, Enrichr library LINCS L1000 Chem Pert Consensus Sigs

Set type: genes differentially expressed after treatment with a drug or compound
Resource: https://maayanlab.cloud/sigcom-lincs/#/Download

Up-regulated or higher (250):
ABCC3 ABLIM3 ACAT2 ACD ACOT7 ACOT9 ADD2 ADH1B ADIRF AKAP12 AKR1B1 AKR7A2 AKR7A3 ALDOB AMMECR1 ANK3 ANPEP ANXA1 ANXA10 ANXA2 AP1S2 APBA2 AQP3 ARG1 ARL4A
ASNS ATP1B3 ATP2B1 ATP6V0D1 BHLHE41 BRD4 BTG3 CAMP CAST CCNE1 CD44 CD59 CDK5R1 CDK6 CEACAM6 CHAC1 CHMP6 CIAPIN1 CMTM6 CPB1 CPM CPOX CREB1 CRIP2 CRK
CRYAB CRYM CXCL14 CXCL5 CXCL8 CYCS CYP2J2 CYP4B1 DACH1 DCBLD2 DDX3Y DEFA4 DEFB1 DHRS11 DNAJC16 DNASE1L3 DPEP3 DPY19L1 ECHDC3 EHD3 EIF1AY EIF4G3 EMP3 ENC1 ENTPD3
EPHB6 EPS8L1 ERBIN EREG F13A1 F2RL1 FABP5 FAM107A FCHO1 FECH FEZ1 FGF13 FGFR3 FRZB GALNT10 GALNT12 GATM GLIPR1 GNG11 GPD1L GPM6A GPM6B GRWD1 GTPBP8 HAT1
HBB HBD HDGFL3 HEY1 HIGD1A HMBS HOMER1 HOXB2 HOXB6 HOXB7 HPGD HSD11B2 HSPA4 ID1 ID3 ID4 IFI35 IL1R1 INAVA ITM2C ITPR1 KAT2B KDM5D KRT7 LAMP5
LDHB LGALS3 LRRC17 LY6D MAGEB2 MARCKSL1 MEPCE MET MFAP3L MID1 MIOS MITF MLPH MMADHC MMP7 MPRIP MRPL19 MRTFB MT1E MT1F MT1G MT1H MT1HL1 MT1M MT1X
MT2A MXI1 MYL4 NAMPT NCAM1 NCK2 NCOA1 NEBL NIT1 NLRP2 NMU NOTCH2 NQO1 NR4A2 NRP1 NTRK2 ODC1 OLIG2 PALLD PCDH9 PCM1 PDE2A PDE4A PDLIM1 PF4
PGGHG PHLDA1 PIK3C2B PIK3R1 PIP4K2A PLAT PLN PLPP3 PMEL POLR1C POLR2I PON2 PPARG PPP2R5E PRSS3 PRUNE1 QDPR RAB11FIP1 RAB38 RAPGEF2 RBM34 RHOF RIOX2 ROCK2 RPS4Y1
RRAS2 RRP12 S100P SIDT1 SLC25A12 SLC30A1 SLC38A1 SLC47A1 SLN SMAD1 SMAD3 SORBS2 SORD SP100 SPOCK2 SPP1 SPR SRGN SSB ST3GAL5 ST7 SUPV3L1 TCL1A TEX10 TFB2M
THAP12 TIGAR TLE1 TMEM9B TNFRSF21 TNFSF14 TNFSF9 TNIP1 TOP2B TOR3A TP53I3 TYRP1 UBE2E3 UXS1 VAMP8 VOPP1 WDR41 WTAP YTHDF1 ZC2HC1A ZNF134 ZNF136 ZNF14 ZNF586 ZNF589

Down-regulated or lower (240):
LDLR, SMCO4, FCGR2A, ITGA4, INSM1, DPYD, TMEM258, EFR3A, GSTA4, WWOX, STAR, DDC, GAS1, COL11A1, COL15A1, P2RY13, PSMG2, DLK1, OXA1L, SPINK2, APBB2, DMXL2, SERPING1, FADS2, MMP9,
SQLE, DDAH1, PTPRN2, SCML1, CHN2, HS3ST3A1, APOD, IDO1, MS4A4A, MEOX2, GRP, SRD5A1, LAMB1, INSIG1, MAPKAPK5, FNBP1, GBP1, SYT1, GNA11, ROBO1, FXR1, NGRN, DENND4A, SFTPA2, DPYSL3,
IRAK3, CCNL1, SCG2, TNFSF4, EPHA3, NCKAP1L, MMP10, RB1CC1, ITM2B, PNKP, AMPD3, MYO1D, RGS16, CX3CR1, TBC1D4, CXCL10, COX7A2, AMACR, SSR4, MANF, GATA6, SPAG6, HERPUD1, KCTD12, CCL19,
DNAJA3, RAB2A, LRRC15, KLHL23, ABCB1, DCHS1, GPX4, MAST2, CXCL11, RPL35A, TWIST1, IL2RG, TKT, RFC2, FBN2, BCHE, ITGB2, ADGRG6, PLS3, UAP1, TNFSF10, TFEC, COMP, PGAM1, DEPP1,
GASK1B, RDH11, CFB, ISLR, SERPINF1, PKP2, COL5A1, PCOLCE, CST7, FKBP11, PHF20, PLOD1, CALCA, FILIP1L, CEMIP, DHCR24, DNAJB4, TAC1, MPZL2, LCP1, DNAJC12, MMP13, HMG20B, MMP1, EDEM3,
BPHL, SLC35G2, PLCXD1, CCDC86, TLR4, RAPGEF5, GPC3, YIF1A, LETMD1, PLSCR4, NAALAD2, TRIB3, SLA, KLK10, PEG3, ADM, GAL, SLC2A5, ELOVL5, HSPA6, A2M, CXCL9, CPE, GADD45B, CRABP2,
CPVL, CD14, CSF2RB, PLEK, CRAT, MGP, ATP11B, EIF4B, CCT5, SERPINA1, KIF14, MATN2, SELENOP, NDUFAF3, TSPAN8, MMP3, TENT5A, CGA, ISL1, HOXC6, SCD, BGN, NOP53, CKB, PLOD2,
FABP1, RALGDS, RGL1, TMBIM6, IGFBP2, TMEM176A, PRUNE2, TBL2, JCAD, MSMO1, GLUL, ARG2, BEX1, SKP2, F5, MERTK, SELL, LIMA1, IDH2, CLEC2B, TMEM176B, FOS, PLCB3, IFITM1, PEG10,
EEF2, STK26, CORO1A, LAMP3, SMC1A, S100A7, LCK, IGFBP5, IPO7, HMGCS1, TIMP1, CRELD2, CYB5R3, HSPA4L, COL3A1, SPARC, PROM1, DHCR7, STXBP2, FADS1, KDELR3, LGR5, CYP26B1, RBPMS, ST18,
SLC1A3, PLAAT4, PNRC1, LGALS3BP, F3, RPL36, GJA1, CCNB2, COCH, MFAP2, LSM5, KLK11, TIMP3, MAP7, PXDN
